Set: Tranilast_NCI-H460
Species: Homo sapiens
Database: Harmonizome dataset Tahoe Therapeutics Tahoe 100M Perturbation Atlas
Description: Tranilast perturbation in NCI-H460 cell line (Tahoe Therapeutics)
Set type: drug perturbation
Association: gene-drug perturbation associations by differential expression of gene following drug perturbation
Measurement: gene expression by RNA-seq

Increased expression (100):
PDLIM5, COL5A2, CDH11, NPM1, MDM2, GRAMD1B, ADAMTS6, ADARB2, COL4A5, ZC3HAV1, SAMD4A, KYNU, ADGRD1, SET, DNAJC5, RPH3AL, EIF3A, SORBS2, BCAR3, EEF1A1, CD55, CD44, KIAA0825, PDE1A, OSMR,
AOPEP, DOCK5, DNAH14, PDE10A, RPL3, NT5E, CCDC68, EXT1, NBEA, SPG7, SERPINB11, CFLAR, STAG2, NT5C2, SMOC1, EVA1C, NTN4, SMARCA5, WWTR1, TFPI2, PDE3A, IRS2, HNRNPC, GULP1, GPATCH2,
AEBP2, RABGAP1L, IMMP2L, RANBP17, DCAF8, HDAC8, ALPK2, PCED1B, ASPM, ANK3, UNC5D, DYNC2I1, PCNX4, USP40, TNRC18, RBBP6, PTPN11, NIBAN1, ARHGAP29, PRKAA2, COMMD10, ANTXR1, TUSC3, FAM120B, TRAPPC9,
TAF1D, SLC7A2, EPC2, ZBTB20, TAF7, PALM2AKAP2, TENM3, ALCAM, BCAS3, HADHA, STEAP1B, GCC2, PHF14, TCEAL4, IFT43, CAPN2, TM4SF1, RPS7, GLP2R, H1-4, DKC1, RAB28, ASMTL, AHCYL2, PTPRN2

Decreased expression (100):
- GAPDH (glyceraldehyde-3-phosphate dehydrogenase)
- HSP90B1 (heat shock protein 90 beta family member 1)
- FTL (ferritin light chain)
- NAMPT (nicotinamide phosphoribosyltransferase)
- FN1 (fibronectin 1)
- TMSB10 (thymosin beta 10)
- CXCL8 (C-X-C motif chemokine ligand 8)
- NDRG1 (N-myc downstream regulated 1)
- ERO1A (endoplasmic reticulum oxidoreductase 1 alpha)
- EFNA5 (ephrin A5)
- RPS6 (ribosomal protein S6)
- VIM (vimentin)
- ELL2 (elongation factor for RNA polymerase II 2)
- RPS23 (ribosomal protein S23)
- TPT1 (tumor protein, translationally-controlled 1)
- SLC2A3 (solute carrier family 2 member 3)
- PGK1 (phosphoglycerate kinase 1)
- IGFBP3 (insulin like growth factor binding protein 3)
- RPL37A (ribosomal protein L37a)
- HSPA5 (heat shock protein family A (Hsp70) member 5)
- FNDC3B (fibronectin type III domain containing 3B)
- RASSF8 (Ras association domain family member 8)
- RPL19 (ribosomal protein L19)
- RPS19 (ribosomal protein S19)
- SPAG9 (sperm associated antigen 9)
- GPRC5A (G protein-coupled receptor class C group 5 member A)
- RPLP1 (ribosomal protein lateral stalk subunit P1)
- ESYT2 (extended synaptotagmin 2)
- RPL31 (ribosomal protein L31)
- WSB1 (WD repeat and SOCS box containing 1)
- LIMCH1 (LIM and calponin homology domains 1)
- MT2A (metallothionein 2A)
- SCD (stearoyl-CoA desaturase)
- KMT2E (lysine methyltransferase 2E (inactive))
- RBPJ (recombination signal binding protein for immunoglobulin kappa J region)
- GBE1 (1,4-alpha-glucan branching enzyme 1)
- SLC38A2 (solute carrier family 38 member 2)
- P4HB (prolyl 4-hydroxylase subunit beta)
- RPL12 (ribosomal protein L12)
- RPLP0 (ribosomal protein lateral stalk subunit P0)
- KMT2C (lysine methyltransferase 2C)
- RPL35A (ribosomal protein L35a)
- PTMA (prothymosin alpha)
- RPS24 (ribosomal protein S24)
- RPS3 (ribosomal protein S3)
- RPL36 (ribosomal protein L36)
- TRIO (trio Rho guanine nucleotide exchange factor)
- AGFG1 (ArfGAP with FG repeats 1)
- TXNRD1 (thioredoxin reductase 1)
- DDIT4 (DNA damage inducible transcript 4)
- ERRFI1 (ERBB receptor feedback inhibitor 1)
- LDHA (lactate dehydrogenase A)
- FLNB (filamin B)
- AUTS2 (activator of transcription and developmental regulator AUTS2)
- PABPC1 (poly(A) binding protein cytoplasmic 1)
- CNOT2 (CCR4-NOT transcription complex subunit 2)
- PDIA3 (protein disulfide isomerase family A member 3)
- NUP58 (nucleoporin 58)
- NEK7 (NIMA related kinase 7)
- RPLP2 (ribosomal protein lateral stalk subunit P2)
- RPS14 (ribosomal protein S14)
- RPS25 (ribosomal protein S25)
- UBA6 (ubiquitin like modifier activating enzyme 6)
- HILPDA (hypoxia inducible lipid droplet associated)
- TNFAIP3 (TNF alpha induced protein 3)
- EPB41L3 (erythrocyte membrane protein band 4.1 like 3)
- EIF1 (eukaryotic translation initiation factor 1)
- RPL7A (ribosomal protein L7a)
- PTPN12 (protein tyrosine phosphatase non-receptor type 12)
- PDGFA (platelet derived growth factor subunit A)
- RPS8 (ribosomal protein S8)
- PHLDA1 (pleckstrin homology like domain family A member 1)
- FAM13A (family with sequence similarity 13 member A)
- MAP4K4 (mitogen-activated protein kinase kinase kinase kinase 4)
- RPS29 (ribosomal protein S29)
- RTN4 (reticulon 4)
- NUCKS1 (nuclear casein kinase and cyclin dependent kinase substrate 1)
- HELZ (helicase with zinc finger)
- RPL23 (ribosomal protein L23)
- ATP13A3 (ATPase 13A3)
- MGAT5 (alpha-1,6-mannosylglycoprotein 6-beta-N-acetylglucosaminyltransferase)
- RNF145 (ring finger protein 145)
- GARS1 (glycyl-tRNA synthetase 1)
- ZNF292 (zinc finger protein 292)
- RPS16 (ribosomal protein S16)
- MYOF (myoferlin)
- SLC44A1 (solute carrier family 44 member 1)
- GNAS (GNAS complex locus)
- WDR45B (WD repeat domain 45B)
- SRGN (serglycin)
- P4HA1 (prolyl 4-hydroxylase subunit alpha 1)
- RPS12 (ribosomal protein S12)
- DGKD (diacylglycerol kinase delta)
- BIRC6 (baculoviral IAP repeat containing 6)
- USP34 (ubiquitin specific peptidase 34)
- WDFY2 (WD repeat and FYVE domain containing 2)
- RPS17 (ribosomal protein S17)
- PFN1 (profilin 1)
- RPL9 (ribosomal protein L9)
- ANXA1 (annexin A1)
